GSE158674 1 V 2 FLUOXETINE HUMAN
Homo sapiens, Enrichr library RummaGEO DrugPerturbations 2025

Study: GSE158674
Set type: genes differentially expressed after treatment with a drug or compound
Resource: https://rummageo.com/

Up-regulated or higher (44):
- DNASE2 (deoxyribonuclease 2, lysosomal)
- ALDH3A2 (aldehyde dehydrogenase 3 family member A2)
- CARS1 (cysteinyl-tRNA synthetase 1)
- SMIM29 (small integral membrane protein 29)
- DUSP3 (dual specificity phosphatase 3)
- HMOX1 (heme oxygenase 1)
- NPC2 (NPC intracellular cholesterol transporter 2)
- PLEKHM1 (pleckstrin homology and RUN domain containing M1)
- SPATA31C1 (SPATA31 subfamily C member 1)
- LONP1 (lon peptidase 1, mitochondrial)
- SRXN1 (sulfiredoxin 1)
- SYNGR3 (synaptogyrin 3)
- VPS41 (VPS41 subunit of HOPS complex)
- ADAM11 (ADAM metallopeptidase domain 11)
- SLC47A2 (solute carrier family 47 member 2)
- GNS (glucosamine (N-acetyl)-6-sulfatase)
- CLCN7 (Cl-/H+ antiporter 7)
- MS4A6A (membrane spanning 4-domains A6A)
- UAP1L1 (UDP-N-acetylglucosamine pyrophosphorylase 1 like 1)
- KLHL21 (kelch like family member 21)
- SQSTM1 (sequestosome 1)
- CSTB (cystatin B)
- SPNS1 (SPNS lysolipid transporter 1, lysophospholipid)
- MAP1B (microtubule associated protein 1B)
- PCYT2 (phosphate cytidylyltransferase 2, ethanolamine)
- CEBPB (CCAAT enhancer binding protein beta)
- TIMP2 (TIMP metallopeptidase inhibitor 2)
- SLC7A11 (solute carrier family 7 member 11)
- GAP43 (growth associated protein 43)
- MAN2A1 (mannosidase alpha class 2A member 1)
- ZNF436 (zinc finger protein 436)
- MAFF (MAF bZIP transcription factor F)
- RAPGEF1 (Rap guanine nucleotide exchange factor 1)
- PRSS22 (serine protease 22)
- GPNMB (glycoprotein nmb)
- LURAP1L (leucine rich adaptor protein 1 like)
- NRCAM (neuronal cell adhesion molecule)
- OSGIN1 (oxidative stress induced growth inhibitor 1)
- ATF3 (activating transcription factor 3)
- ITM2C (integral membrane protein 2C)
- BLVRB (biliverdin reductase B)
- LMBR1 (limb development membrane protein 1)
- SLC3A2 (solute carrier family 3 member 2)
- CAPN3 (calpain 3)

Down-regulated or lower (8):
INKA2, KCNJ16, DHFR, DSEL, PPIAL4G, CATSPER3, NREP, PCNA
